Gene list: RMC-6236_BT-474
Species: Homo sapiens
Database: Harmonizome dataset Tahoe Therapeutics Tahoe 100M Perturbation Atlas
Description: RMC-6236 perturbation in BT-474 cell line (Tahoe Therapeutics)
Set type: drug perturbation
Association: gene-drug perturbation associations by differential expression of gene following drug perturbation
Measurement: gene expression by RNA-seq

Increased expression (100):
FTH1, RPL19, RPL23, ALCAM, PTMA, DSPP, TENM2, HSP90AB1, HSP90AA1, LOC102724023, DUSP16, FBXL20, TRPS1, ENAH, RPS3, ERBB2, SLFN5, SET, TMSB4X, ATP8B1, PRRC2C, PTPRK, B2M, YWHAB, IFI6,
SAMD12, SRRM2, PARP14, RPL12, UNC13B, SYNE2, CLTC, ZBTB20, YWHAZ, STAT1, AHNAK, ENO1, INSR, CATSPERB, ANKRD12, HSPA5, SP100, CALM1, CANX, TIPARP, VAV3, LDHA, NEBL, ARL6IP1, RAD21,
EEF2, BCAS3, PRLR, CTNND1, TC2N, HSP90B1, EIF4G2, PBX1, SERINC3, PSMD3, CLIP1, KIF5B, SLC38A1, PAWR, BCAS1, CALR, DSTN, HSPD1, TPM3, NIPBL, ARFGEF2, CD164, GOLGB1, ADAR, RARRES1,
PGM2L1, HNRNPU, ZHX2, NEDD4L, MLLT6, FNDC3A, PTPRF, PFDN4, CENPF, TAX1BP1, RABGAP1, ZFP36L1, SOX4, YPEL2, PGK1, NPM1, MBNL2, RIMS2, ARIH1, EIF2AK2, RPS6KA5, RPS8, ATP1B1, HSPA8, CSDE1

Decreased expression (100):
- GRB10 (growth factor receptor bound protein 10)
- HMGCS1 (3-hydroxy-3-methylglutaryl-CoA synthase 1)
- MCL1 (MCL1 apoptosis regulator, BCL2 family member)
- NDRG1 (N-myc downstream regulated 1)
- SRCIN1 (SRC kinase signaling inhibitor 1)
- ASPH (aspartate beta-hydroxylase)
- ACSS2 (acyl-CoA synthetase short chain family member 2)
- VMP1 (vacuole membrane protein 1)
- THSD4 (thrombospondin type 1 domain containing 4)
- TSC22D2 (TSC22 domain family member 2)
- MT2A (metallothionein 2A)
- ACACA (acetyl-CoA carboxylase alpha)
- GPRC5A (G protein-coupled receptor class C group 5 member A)
- FASN (fatty acid synthase)
- ITGA3 (integrin subunit alpha 3)
- EGR1 (early growth response 1)
- AHCTF1 (AT-hook containing transcription factor 1)
- ABCC3 (ATP binding cassette subfamily C member 3)
- ITPR1 (inositol 1,4,5-trisphosphate receptor type 1)
- PTPRN2 (protein tyrosine phosphatase receptor type N2)
- RPS6KA3 (ribosomal protein S6 kinase A3)
- NABP1 (nucleic acid binding protein 1)
- VIPR2 (vasoactive intestinal peptide receptor 2)
- PTK2 (protein tyrosine kinase 2)
- GPCPD1 (glycerophosphocholine phosphodiesterase 1)
- ACTN4 (actinin alpha 4)
- SMYD3 (SET and MYND domain containing 3)
- DENND1A (DENN domain containing 1A)
- NIBAN2 (niban apoptosis regulator 2)
- TMEM165 (transmembrane protein 165)
- AZIN1 (antizyme inhibitor 1)
- TRPC4AP (transient receptor potential cation channel subfamily C member 4 associated protein)
- DST (dystonin)
- VCL (vinculin)
- ITGA2 (integrin subunit alpha 2)
- PARD3 (par-3 family cell polarity regulator)
- TRA2B (transformer 2 beta homolog)
- FNDC3B (fibronectin type III domain containing 3B)
- RABGEF1 (RAB guanine nucleotide exchange factor 1)
- GMDS (GDP-mannose 4,6-dehydratase)
- ACSL3 (acyl-CoA synthetase long chain family member 3)
- GBE1 (1,4-alpha-glucan branching enzyme 1)
- DTNA (dystrobrevin alpha)
- RTN4 (reticulon 4)
- USP53 (ubiquitin specific peptidase 53)
- PITPNC1 (phosphatidylinositol transfer protein cytoplasmic 1)
- KPNA4 (karyopherin subunit alpha 4)
- RERE (arginine-glutamic acid dipeptide repeats)
- CCNL1 (cyclin L1)
- S100A9 (S100 calcium binding protein A9)
- S100A14 (S100 calcium binding protein A14)
- ARHGAP26 (Rho GTPase activating protein 26)
- LDLR (low density lipoprotein receptor)
- EZH2 (enhancer of zeste 2 polycomb repressive complex 2 subunit)
- ELL2 (elongation factor for RNA polymerase II 2)
- POLD3 (DNA polymerase delta 3, accessory subunit)
- NCOA3 (nuclear receptor coactivator 3)
- ITGB6 (integrin subunit beta 6)
- RICTOR (RPTOR independent companion of MTOR complex 2)
- PTPN12 (protein tyrosine phosphatase non-receptor type 12)
- PRELID2 (PRELI domain containing 2)
- ZFAND3 (zinc finger AN1-type containing 3)
- TNS3 (tensin 3)
- FLNB (filamin B)
- STK17A (serine/threonine kinase 17a)
- PTPRJ (protein tyrosine phosphatase receptor type J)
- BRIP1 (BRCA1 interacting DNA helicase 1)
- S100A8 (S100 calcium binding protein A8)
- SRPK2 (SRSF protein kinase 2)
- TENM4 (teneurin transmembrane protein 4)
- CD44 (CD44 molecule (IN blood group))
- SHB (SH2 domain containing adaptor protein B)
- GRB7 (growth factor receptor bound protein 7)
- IMMP2L (inner mitochondrial membrane peptidase subunit 2)
- ADAM9 (ADAM metallopeptidase domain 9)
- POLA1 (DNA polymerase alpha 1, catalytic subunit)
- TMEM41B (transmembrane protein 41B)
- HNRNPC (heterogeneous nuclear ribonucleoprotein C)
- SMAD3 (SMAD family member 3)
- ADNP (activity dependent neuroprotector homeobox)
- SLC22A23 (solute carrier family 22 member 23)
- MMP24OS (MMP24 opposite strand)
- ATAD2 (ATPase family AAA domain containing 2)
- RGS6 (regulator of G protein signaling 6)
- NBAS (NBAS subunit of NRZ tethering complex)
- KCNMA1 (potassium calcium-activated channel subfamily M alpha 1)
- PDE4D (phosphodiesterase 4D)
- UQCC1 (ubiquinol-cytochrome c reductase complex assembly factor 1)
- AGO2 (argonaute RISC catalytic component 2)
- TPD52 (tumor protein D52)
- MXD1 (MAX dimerization protein 1)
- U2SURP (U2 snRNP associated SURP domain containing)
- RYK (receptor like tyrosine kinase)
- E2F3 (E2F transcription factor 3)
- SHANK2 (SH3 and multiple ankyrin repeat domains 2)
- ANXA5 (annexin A5)
- RYBP (RING1 and YY1 binding protein)
- TRIM25 (tripartite motif containing 25)
- FAM3C (FAM3 metabolism regulating signaling molecule C)
- NPC1 (NPC intracellular cholesterol transporter 1)
